Organism: Homo sapiens
Source: Enrichr library L1000 Kinase and GPCR Perturbations
Set type: genes differentially expressed after knockdown, knockout, mutation or overexpression of the named gene
Resource: https://clue.io/

Up-regulated or higher (300):
ACO2, ACOXL, ACTB, ACTG1, ACTL6B, ACTL7A, ADAP1, ADCYAP1R1, ADGRL3, AFDN, AKAP4, ALAS1, ALDH7A1, ALX4, AMACR, ANAPC2, ARSD, ATAT1, ATP1A2, AVPR2, BEGAIN, BPNT1, BRSK2, BTC, BTN2A3P,
CCAR2, CCDC40, CCDC92, CCL17, CDH15, CDKL3, CDX4, CEMP1, CHRNA4, CHRNE, CLDN11, CLEC2D, CNKSR1, CNKSR2, CORT, CRB1, CRHR2, CTAGE9, CYP46A1, DCK, DDN, DDX4, DDX49, DECR1, DNAAF11,
DNAJC28, DRD4, DTNB, DTX3, DUX4L8, ECH1, EFCC1, EFR3B, ELOA2, ENTPD1, ENTPD5, EPHA5, EPM2A, ERC2-IT1, ESRRB, EXOC7, FAAH, FASTKD3, FBN2, FGF8, FHOD1, FN3K, FNDC8, FRMPD1, GAL3ST1,
GALR2, GDF15, GDNF, GFRA1, GK, GLP2R, GOLGA2P5, GPR17, GPR4, GPR6, GPR68, GPR85, GRIA3, GRIN2D, GRIP1, GRK4, GRM3, GRM5, GSC2, H2BC11, H2BC12, H4C7, HCRTR1, HLA-DRB4, HOXB8,
HRH4, HRK, HSD17B3, HTR7, HTR7P1, ICAM3, ICE2, IFNA16, IFT38, IMPG1, INSL6, IRGC, ITGA9, KANSL3, KCNA6, KCNB2, KCNG1, KCNH1, KCNJ14, KCNJ9, KIF5C, KIR3DL1, KLHL35, KLK15, KRT4,
LBX1, LGALS2, LINC00588, LINC00837, LMTK2, LOC220077, LRRC3, LY6G6E, LZTR1, MAPK4, MAPK8IP1, MEP1A, MGAM, MGC2889, MKNK1, MLLT1, MLNR, MOBP, MPP2, MRPL40, MRPS16, MRPS27, MTHFR, MUC5AC, MUS81,
MYCN, MYO1F, MYO3A, MYO9B, MYRF, NAT8B, NCAPH2, NDST1, NEURL1, NEUROG2, NOVA1, NOX3, NRXN1, NSA2, NUCB1, OBSCN, OGT, OR7C1, OVOL2, PAFAH2, PAK5, PAPOLB, PARP6, PCDHA5, PCDHA6,
PCDHGB6, PDX1, PEX16, PIK3R5, PLCB2, PLP1, PMS2P2, POU3F2, POU6F2, PPIAL4A, PPP1R11, PPP1R37, PPP1R7, PPY2P, PRKACB, PRKACG, PRM1, PRRG3, PSG11, PSMC3IP, PSORS1C1, PTGES3, PTH, PTPRF, RAD52,
RARS1, RAVER2, RBBP9, RBM10, RECQL4, RFPL3S, RFX1, RGS7, RHO, RLBP1, RNASE1, RNF19A, RPL7, RPS14P3, RPS24, RPS4X, RUFY1, RXFP3, S1PR5, SBF1, SCN8A, SERGEF, SH3GL3, SHANK1, SHCBP1L,
SLC22A17, SLC26A1, SLC6A7, SLCO1C1, SLIT3, SMC6, SMG6, SMIM7, SOX14, SPACA1, SPATA1, SPIDR, SPIN2A, SRGAP3, SRP54, SSX7, ST6GALNAC2, SUV39H2, TACR1, TACR3, TAF1, TAF7L, TAS2R3, TBC1D31, TBL1Y,
TBX10, TBX6, TECTA, TEF, TEFM, TEX12, TH, THRA, TNNI3K, TNP2, TP53I11, TRBV10-2, TREM2, TRIM23, TSBP1, TSPAN2, TSSK2, TTC22, TTTY2, TUB, UBA5, UBXN2B, ULK4, URM1, USP2,
VASP, VWA7, WARS2, WIF1, WIZ, WSCD2, XCR1, ZBTB33, ZFHX2, ZFR2, ZNF148, ZNF180, ZNF205-AS1, ZNF355P, ZNF358, ZNF440, ZNF471, ZNF571, ZNF576, ZNF614, ZNF667, ZNF7, ZNF771, ZNRF4, ZPR1P1

Down-regulated or lower (300):
CDC42BPA, THOC2, DLEU2, BCOR, GTF2A2, ROR1, TFG, ANKH, ATF7IP, STATH, MACROH2A1, TEAD4, PPL, FXR2, FAXDC2, YLPM1, ELAVL3, SPEN, PMF1, GLB1, IDI2-AS1, RTEL1, RBM17, SLC2A4, RASSF7,
IL6R, SIDT2, APPBP2, ACVR1B, COG2, SLC25A21, SEPTIN6, SLC15A2, EPN2, ADGRE5, ALOXE3, S100A10, PPM1F, ATP2B4, AVL9, PIAS1, ZBTB39, SYNGR1, RASGRP1, CLCN3, TAX1BP1, KRTAP9-9, PUM1, RBM14, HTR5A,
MIA2, TNMD, OR11A1, BAZ1A, RBL1, TEX10, DROSHA, PGRMC1, EIF4E2, ART3, BMPR2, RNF111, SULT4A1, CCNP, CDK4, PARVA, RRAGA, ZNF107, RHEB, APRT, ITGA5, GTPBP1, PFKM, AASDHPPT, S100PBP,
DNM2, ASB4, LIMD1, ELOVL1, TUT1, CEMIP2, SF1, E2F5, CTNNA1, TMEM41B, KRTAP2-4, CHIA, TCL1B, COL19A1, TRAM1, TUBA8, KIF24, TBX19, COL7A1, EDEM1, GRN, ACBD4, C1orf159, NSFL1C, KIF16B,
MBNL1, LIN7B, ABCC1, MAK, GJB3, UEVLD, PIK3CD, STAT2, EVC, CTF1, CSDC2, RRP15, BCAR3, IL5, ATP6V1E1, PAX5, CPPED1, OSBPL10, CCR4, KCNC4, MCM6, TXNRD1, DUSP3, SMPD1, DSCAM,
BPHL, STAG2, UBOX5, ABCF2, ANP32CP, DDX24, NUP107, DDX54, OASL, HTR6, A4GALT, PYCARD, KDM4C, HSPA8, ANK1, FAM66D, LEMD3, RFX7, CHAF1B, AVPI1, CALCR, RCL1, HOXA3, STK24, TCF7,
COX8A, EXOC6B, SLC16A7, CLDN4, TRAPPC3, ARL4C, GALT, SLC6A15, PDE6H, HERC3, PVR, IL13, HMGB1, ADAM19, MCOLN1, CATR1, MEGF6, SEMA7A, ZAP70, TCF3, ZMIZ2, EMC3, ARHGEF10L, HIVEP1, C1orf56,
DPEP1, NRF1, LASP1, ZNF3, CENPN, MTDH, ZFP64, IKZF4, TYRO3, GIPC1, MAPK1IP1L, PDC, ARMCX4, CYP2A6, VENTXP1, PIAS3, MRPS34, RAC1, MVP, TLCD3A, TFCP2, INTS15, S100A14, ADRA2A, PLCG1,
TPRA1, DIDO1, LOC100507164, DHX8, IFT52, SLC39A6, PAXIP1, IL12B, ARHGAP10, TP53AIP1, C1S, ANXA7, YBX3, MED8, RABIF, HDAC7, COLGALT1, NPLOC4, IL23A, SYNRG, KRT38, KNL1, COL13A1, CCDC9, CDIPT,
GRIP2, NRDC, UGGT1, VPS51, LY6D, SEC24C, DGKG, KRT84, CLCN1, CARD10, INKA2, GCHFR, CRCT1, ITSN2, SAA3P, MICAL3, TMPRSS15, CCND3, IST1, NPAT, TTC21B, HDGF, SPTLC3, PRKRA, KDELR2,
TNFRSF21, TIMELESS, IL5RA, CYP26B1, OR1E1, UXS1, DNMT3B, HOXC5, SAMD4A, ABI2, ZWILCH, ZNF267, SLC2A1, PRPF39, GSTM2, ESD, TAS2R14, TMCO1, GABBR1, PLCD1, OR1A1, ANP32E, SLC11A2, PIGB, APBB1,
PAPOLG, ST3GAL4, PAWR, CHRD, IHH, DDX52, CAPN2, TMEM11, FOLR1, KANK1, LGALS3BP, TRGV5, LIF, TGFBI, TNFSF9, RPN2, RPS3, FAT1, BICDL1, GUCA1B, GNS, SHPK, PYGB, CD44, CHEK2

Gene set: PLK4 knockdown 96h HEPG2
